# Ivabradine (hydrochloride)_hTERT-HPNE

Organism: Homo sapiens
Source: Harmonizome dataset Tahoe Therapeutics Tahoe 100M Perturbation Atlas
Set type: drug perturbation
Association: gene-drug perturbation associations by differential expression of gene following drug perturbation
Measurement: gene expression by RNA-seq

Ivabradine (hydrochloride) perturbation in hTERT-HPNE cell line (Tahoe Therapeutics)

Increased expression (100):
- MYH9 (myosin heavy chain 9)
- FAM13A (family with sequence similarity 13 member A)
- ENO1 (enolase 1)
- HSP90AB1 (heat shock protein 90 alpha family class B member 1)
- DST (dystonin)
- UACA (uveal autoantigen with coiled-coil domains and ankyrin repeats)
- MMAB (metabolism of cobalamin associated B)
- NPM1 (nucleophosmin 1)
- AHNAK (AHNAK nucleoprotein)
- COL6A3 (collagen type VI alpha 3 chain)
- PCBP2 (poly(rC) binding protein 2)
- POTEF (POTE ankyrin domain family member F)
- PTMA (prothymosin alpha)
- RPL3 (ribosomal protein L3)
- ERRFI1 (ERBB receptor feedback inhibitor 1)
- PLOD2 (procollagen-lysine,2-oxoglutarate 5-dioxygenase 2)
- PPFIBP1 (PPFIB scaffold protein 1)
- MYL6 (myosin light chain 6)
- ABCA1 (ATP binding cassette subfamily A member 1)
- B2M (beta-2-microglobulin)
- RPS12 (ribosomal protein S12)
- ENO2 (enolase 2)
- MCL1 (MCL1 apoptosis regulator, BCL2 family member)
- UBR5 (ubiquitin protein ligase E3 component n-recognin 5)
- GBE1 (1,4-alpha-glucan branching enzyme 1)
- NBAS (NBAS subunit of NRZ tethering complex)
- BNIP3 (BCL2 interacting protein 3)
- RNF145 (ring finger protein 145)
- MGAT5 (alpha-1,6-mannosylglycoprotein 6-beta-N-acetylglucosaminyltransferase)
- KCNMA1 (potassium calcium-activated channel subfamily M alpha 1)
- YBX1 (Y-box binding protein 1)
- ARHGAP21 (Rho GTPase activating protein 21)
- FMNL2 (formin like 2)
- COL4A1 (collagen type IV alpha 1 chain)
- NAP1L1 (nucleosome assembly protein 1 like 1)
- P4HA1 (prolyl 4-hydroxylase subunit alpha 1)
- COPA (coat protein complex I subunit alpha)
- ADAM9 (ADAM metallopeptidase domain 9)
- MAP4K4 (mitogen-activated protein kinase kinase kinase kinase 4)
- TPM3 (tropomyosin 3)
- JARID2 (jumonji and AT-rich interaction domain containing 2)
- HNRNPA1 (heterogeneous nuclear ribonucleoprotein A1)
- VIM (vimentin)
- COG6 (component of oligomeric golgi complex 6)
- DNAJC5 (DnaJ heat shock protein family (Hsp40) member C5)
- GOLGA4 (golgin A4)
- DSCAM (DS cell adhesion molecule)
- PPP1R15A (protein phosphatase 1 regulatory subunit 15A)
- CALR (calreticulin)
- EIF3A (eukaryotic translation initiation factor 3 subunit A)
- ACTG1 (actin gamma 1)
- VEGFA (vascular endothelial growth factor A)
- MYO10 (myosin X)
- EIF4A1 (eukaryotic translation initiation factor 4A1)
- AKT3 (AKT serine/threonine kinase 3)
- MMP12 (matrix metallopeptidase 12)
- TRIO (trio Rho guanine nucleotide exchange factor)
- SPARC (secreted protein acidic and cysteine rich)
- HNRNPU (heterogeneous nuclear ribonucleoprotein U)
- TNS1 (tensin 1)
- RB1CC1 (RB1 inducible coiled-coil 1)
- MSN (moesin)
- EIF4B (eukaryotic translation initiation factor 4B)
- CALD1 (caldesmon 1)
- SGIP1 (SH3GL interacting endocytic adaptor 1)
- AMPD3 (adenosine monophosphate deaminase 3)
- ASPH (aspartate beta-hydroxylase)
- EIF5AL1 (eukaryotic translation initiation factor 5A like 1)
- PDIA6 (protein disulfide isomerase family A member 6)
- RPS3 (ribosomal protein S3)
- SYNCRIP (synaptotagmin binding cytoplasmic RNA interacting protein)
- PABPC1 (poly(A) binding protein cytoplasmic 1)
- KLF7 (KLF transcription factor 7)
- PRRC2C (proline rich coiled-coil 2C)
- RPL23 (ribosomal protein L23)
- PRKG1 (protein kinase cGMP-dependent 1)
- MACF1 (microtubule actin crosslinking factor 1)
- EEF2 (eukaryotic translation elongation factor 2)
- MYOF (myoferlin)
- GOLGB1 (golgin B1)
- ASAP1 (ArfGAP with SH3 domain, ankyrin repeat and PH domain 1)
- TMF1 (TATA element modulatory factor 1)
- HIVEP2 (HIVEP zinc finger 2)
- GIGYF2 (GRB10 interacting GYF protein 2)
- APP (amyloid beta precursor protein)
- MAP4K5 (mitogen-activated protein kinase kinase kinase kinase 5)
- NGLY1 (N-glycanase 1)
- RPL4 (ribosomal protein L4)
- ARF6 (ARF GTPase 6)
- PLIN2 (perilipin 2)
- PRKAR1A (protein kinase cAMP-dependent type I regulatory subunit alpha)
- TLN1 (talin 1)
- RERE (arginine-glutamic acid dipeptide repeats)
- TAF15 (TATA-box binding protein associated factor 15)
- ITPRID2 (ITPR interacting domain containing 2)
- TIMP1 (TIMP metallopeptidase inhibitor 1)
- ANKRD11 (ankyrin repeat domain 11)
- DIAPH1 (diaphanous related formin 1)
- FAM120A (family with sequence similarity 120 member A)
- KIF5B (kinesin family member 5B)

Decreased expression (100):
GAPDH, FN1, TGFBI, EMP1, HSPA5, PAPPA, INHBA, STC1, COL6A2, COL1A1, SERPINE1, COL6A1, PITPNC1, CD44, TMSB10, LOC112694756, TM4SF1, HLA-B, ADGRB3, OSMR, CXCL8, TPT1, CAVIN1, VCL, RPL35A,
LOX, IER3, RPS6, H1-0, WSB1, COL4A2, ERO1A, LMAN1, IGFBP4, ATP1B3, POLR2A, CCND1, PDIA3, TIMP2, FTH1, SLC38A2, RPL34, ARF1, PDE3A, HDLBP, CKAP4, SLC16A3, HLA-E, AP2B1, MYADM,
RAI14, EHD2, EEF1G, GANAB, PHLDA1, MMP1, PLPP3, HM13, EGR1, ARPC2, RRBP1, LGALS1, ADAMTS6, ITGB1, PFN1, UBC, RPS24, PALLD, SASH1, FUS, CCNI, AP3B1, IGF2, NUFIP2, NFKBIZ,
CCDC102B, TUBB, GNAS, HLA-C, RPL38, DCBLD2, CLMP, GOLT1B, MMP14, EXT1, ZFAND3, PARVA, ARL6IP1, TMEM263, PLOD1, VDAC1, P4HA2, CPA6, IL6, TMEM158, PDE4D, GNG12, SPRED2, PTGS2, RPL35
